Organism: Homo sapiens
Source: Enrichr library Sciplex Drug Perturbation Signatures 2025
Set type: genes differentially expressed after treatment with a drug or compound
Resource: https://jaspar.elixir.no/

Up-regulated or higher (500):
ABCF2, ABHD12, ABHD17C, ABL2, ABTB3, ACADVL, ACER3, ACLY, ACTG1, ADAM10, ADGRG6, AEBP2, AGR2, AHCYL2, AHI1, AK1, AKR1A1, AKR1B10, AKR1C3, ALDH18A1, ALDH3A1, ALDH3A2, ALG3, ANAPC10, ANKIB1,
ANLN, AOPEP, AQR, ARHGAP11B, ARHGAP18, ARHGAP22, ARHGDIA, ARID1A, ARID1B, ARL6IP1, ARPP19, ARRDC3, ASPH, ASTN2, ASXL1, ATAD2, ATG7, ATL2, ATP2B4, ATP5MC1, ATXN10, ATXN3, AXIN1, B4GALT5, BASP1,
BAZ1A, BBX, BOD1L1, BPTF, BRCA1, BRI3BP, BTBD7, BUB1B, C1S, CACNA2D1, CAMKK2, CANX, CAPN1, CAPN2, CATSPERB, CAVIN1, CBFA2T2, CCAR1, CCDC88A, CCNT1, CCT2, CD151, CDC123, CDC25C, CDCA8,
CDK12, CDK5RAP2, CDK6, CDR2, CDYL, CENPE, CENPF, CENPP, CEP128, CEP170, CERS6, CHCHD10, CHD4, CHLSN, CKAP5, CLSTN1, CMIP, CNKSR3, CNTLN, COL5A2, CORO1B, COX4I1, CPA6, CPNE3, CREB1,
CRIM1, CRYBG3, CSNK1D, CSNK2A2, CSTPP1, CTCF, CUX1, CWF19L1, DARS1, DCAF5, DCTN4, DDHD1, DDX23, DDX5, DDX56, DERA, DGKD, DIAPH3, DIS3L2, DKC1, DLG1, DNA2, DNAAF5, DNAJC5, DNM2,
DPP9, DPY19L3, DSPP, DYM, E2F3, EIF2AK3, EIF3I, EIF4B, ELMOD3, EML4, ENOSF1, EPB41L4A, EPS15, ERO1A, EVPL, EZH2, FAM13A, FAM222B, FANCD2, FANCI, FAU, FBXL20, FBXO11, FBXW7, FGD4,
FLNB, FN1, FOXK1, FOXO3, FRYL, FZD6, GALNT10, GALNT15, GAPDH, GART, GATAD2A, GCN1, GEN1, GFPT1, GIGYF2, GLG1, GMPS, GNAS, GNPDA1, GOLIM4, GOLM2, GPATCH2, GPBP1, GPHN, GSTCD,
H1-10, HADHA, HAVCR1, HEATR6, HIF1A, HIPK2, HMG20A, HMGA1, HMGA2, HNRNPC, HNRNPR, HNRNPU, HPCAL1, HSP90AA1, HSP90AB1, HSPA4, HSPA5, HSPA9, HUWE1, IARS1, ID1, ID3, IGF2BP1, ILF3, IMMP2L,
INTS4, IRF3, ITGB4, ITPKC, JAK1, KCMF1, KIAA1217, KIAA1328, KIF13B, KIF14, KIF24, KNTC1, KPNA3, KPNB1, KRT18, KRT7, KRT81, LANCL1, LASP1, LDHA, LDHB, LIN52, LIN9, LMNA, LMNB1,
LRBA, LRIG1, LRRFIP1, LSAMP, LY6E, MACF1, MAML3, MAN2C1, MAP2K1, MAP2K5, MAP4K3, MAVS, MBD5, MBTD1, MDC1, MED27, MELK, MIDN, MINDY3, MINK1, MKI67, MLEC, MLLT10, MOSMO, MPC2,
MPG, MPHOSPH9, MRPL12, MSH2, MTDH, MTPAP, MTREX, MUC5AC, MYEOV, MYO10, NARS1, NBPF15, NCAPD2, NCAPG, NCOA2, NDUFS1, NF1, NFIA, NHSL1, NOCT, NONO, NPAS2, NR3C1, NRDC, NRIP1,
NSMCE1, NUDCD3, NUMA1, NUP107, NUP153, NUP160, OPA3, ORC4, OSBPL10, PACS1, PARN, PBRM1, PBX1, PBX3, PCSK7, PDE10A, PDE4B, PDE4D, PDE7A, PDE7B, PDE8A, PDHX, PGAP2, PHACTR2, PHF12,
PIEZO1, PIGBOS1, PIGU, PIP4K2B, PKM, PLEC, PNKD, POFUT3, POLG2, POLR1A, POLR2L, PON2, PPIB, PPME1, PPP2R5C, PPP2R5E, PPRC1, PRAG1, PRDX1, PRDX4, PRELID2, PRICKLE2, PRKCA, PRPF40A, PSMD2,
PTK2, PTMA, PTPN12, PTPN13, PUS7, R3HDM2, RAB10, RAB3GAP1, RABGAP1L, RANBP10, RASAL2, RASSF3, RBBP6, RBFOX2, RBL1, RBM10, RBM25, RBMS1, RERE, REXO5, RFWD3, RHOBTB1, RHOC, RICTOR, RLF,
RNF213, RNF38, RNFT2, ROCK1, RPL28, RPL29, RPL37, RPL38, RPL39, RPL4, RPLP1, RPLP2, RPS16, RPSA, RRBP1, RSRC1, S100A10, S100A6, SBF2, SCFD1, SCFD2, SCRN1, SDK1, SEC13, SEC24B,
SEC24C, SEPTIN9, SFPQ, SFXN1, SGMS1, SH3BP5, SIMC1, SIPA1L3, SIRAL1, SKA2, SKAP2, SKIC3, SLC12A2, SLC3A2, SLC7A11, SLIT3, SMAD3, SMARCC1, SMC4, SMG1, SMYD3, SNTB2, SNX25, SNX29, SNX6,
SPICE1, SPPL3, SRFBP1, SRGAP2B, SRPK2, SSH2, ST3GAL2, ST6GAL2, STAG2, STAT6, STIL, STK32B, STRBP, STXBP1, SUMF2, SUZ12, SYT1, TAF15, TANC1, TANGO6, TBC1D5, TFAP2A, TGIF1, THADA, THAP4,
THOC2, TIAL1, TIMELESS, TIMM50, TK1, TMEM135, TMEM178B, TMPO, TMSB10, TMTC2, TMTC3, TNPO3, TOM1L2, TOMM40, TOP2A, TOPBP1, TPI1, TRAP1, TRAPPC9, TRIM56, TRIP12, TRPC1, TSEN2, TSLIG1, TSR1,
TTC23, TTC27, TTC3, TTI1, TUBB, UACA, UBASH3B, UBE2G1, UBE2V2, UBE3C, UBE4A, UBL4A, UBR5, UBTF, UQCRH, USO1, USP32, USP33, USP40, USP47, USP54, UXS1, VIM, VPS25, VPS72,
VRK1, VTI1A, WDPCP, WDR62, WDR70, WDR73, WNK1, WWC1, XPC, YLPM1, YWHAE, ZBED5, ZBTB38, ZER1, ZFHX3, ZFP36L1, ZFR, ZKSCAN1, ZMPSTE24, ZNF207, ZNF407, ZNF480, ZNF782, ZNFX1, ZZEF1

Down-regulated or lower (499):
DCAF1, AKAP13, NSD1, LYRM4, DOCK1, PRG2, LGALS3BP, TAOK1, ROBO1, TRPC4AP, SLC30A5, PTPRA, PSEN1, FOCAD, RHEB, EHBP1, LSM12, ATP11C, TRAM1, DMXL2, DIS3L, P4HB, GTF2IRD1, BAZ2B, PDS5A,
XRN2, HGD, PTGR1, AHCY, NBEAL1, WIPF1, FZR1, CEP78, ACYP2, PIKFYVE, AKAP10, PARD3B, AARS1, ABI2, FAM107B, ABCC4, MTMR12, THRB, CD55, TPM2, RANGAP1, HERC4, NRBP1, SESTD1, BAZ2A,
EIF3H, VGLL4, PCED1B, TANK, GRB2, PELP1, SEC14L1, ZFC3H1, NPLOC4, USP36, ADAM17, NUP88, NDFIP1, SLC7A5, FRK, RPL18, MYO18A, LOC112694756, DHX33, PECR, PCDH9, FILIP1, MCM8, KTN1, RHOF,
ARHGAP5, BCAS3, PAPOLA, RHOA, CTBP2, ZNF33A, SOX4, NFAT5, ANXA11, INTS1, ANKRD44, RPL14, PCNX2, HDLBP, NR4A2, SEMA3C, GLS2, VPS13C, BCL11B, SLC38A2, EPB41, IPO7, CHGB, RARRES1, FGA,
EDARADD, TM9SF3, KLHL24, HMGCS1, RGS17, EFNA5, THRAP3, LARS1, PRKAG2, NUAK1, MAP3K21, EIF3B, SPATA6L, UGGT1, BCL2L1, MAP3K20, ZBTB11, ALG8, PCYOX1, FCGBP, SREBF2, FGB, TXNRD1, EPC2, MUC5B,
RBM47, AKT3, LCLAT1, GABRB3, STK24, LAMB1, KLF13, OPHN1, MEF2A, MTUS1, PRPF6, SUPT16H, TPM4, DUSP5, WDFY2, YWHAQ, FKBP10, POU2F1, MPP3, PLCH1, DAPK1, ARHGAP24, SLC7A6, PPP4R3A, TMEM131,
SLC39A11, IL6ST, RHPN2, PRTG, NTN4, PRKCSH, CEP95, USP24, FLOT2, WDR7, PTBP3, XRCC5, HEATR5A, MSI2, COA1, NFIB, URI1, PLCB1, UBP1, NTS, PAFAH1B1, MTCL2, TM4SF20, PCNX1, ALDH1A1,
GMDS, MB21D2, KRCC1, ZNF609, RSF1, ST7L, DHX34, EVA1C, DSG2, SND1, TAF1, YY1, TBCE, FBXL18, PRKCE, ANO10, SLC5A3, VPS51, NT5C2, E2F6, CYFIP1, LDLRAD4, CABIN1, NHP2, SETD5,
CYSTM1, ARHGEF28, SMIM44, MAP7, NEB, KCNT2, ELL2, USP25, CC2D1A, PRKAR2A, NIPSNAP1, DCAKD, UGDH, MEGF8, TCP11L1, ERC1, PERP, RPS6, POGZ, SQSTM1, SCD, FAM120A, CFH, EXOC6B, SVIL,
LARGE1, TAMM41, SEPTIN6, ADNP, SPPL2A, DCBLD2, FBXL4, PLA2G4A, PDXK, USP3, ARIH1, EXT1, NRG1, PCMTD1, RTN4RL2, MRTFA, HGSNAT, LPGAT1, ABCC3, PFN1, TC2N, ROCK2, RBM39, GALNT11, TBL1X,
RASEF, JPT1, TAX1BP1, MAPK1IP1L, ZNF281, RAP1GDS1, MEGF9, TP63, GALNT1, FNDC3B, IGF1R, TCF12, PHGDH, LPCAT3, ELMO1, ARF4, SLC9A2, DNM1, TP53I3, CSGALNACT1, HM13, CLASRP, RBPMS, WNT7B, PLS3,
KIFC3, UNK, LRCH3, MTMR9, AAGAB, PTGS2, HIP1, AKR1C1, SERINC5, NSMCE2, SNRPB, CFLAR, CNOT10, NXPE3, COL4A3, ZFP36L2, PMEPA1, CA12, ACAP2, VDAC1, CPPED1, TMED10, FOXP1, AKAP12, UNC93B1,
IFT81, STK39, SPRED2, CCDC91, GSE1, FOSL1, HERC1, RTN4, ACBD3, AVPI1, RPS6KC1, SIN3A, MDFIC, TBC1D16, ZDHHC9, PSMD5, WASHC4, CAMK2N1, POLR2A, B4GALT1, SFSWAP, MYO1D, RBM6, G3BP1, TPT1,
COG7, RIOK3, ABLIM1, ALDH3B1, CUL1, TMOD3, HMOX1, CELF1, FBXO28, PTBP1, RDX, ARAP1, TBC1D8, PARP6, TOP6BL, BSG, SHANK2, CNTNAP3B, RPL8, PTPRK, VMP1, PTPRJ, BMPR1A, PHTF2, TPR,
GSR, PPP1CA, PATJ, TNFRSF10B, TTC19, GLIS3, RPS11, NQO1, PHLPP1, G3BP2, GPCPD1, SERPINE1, HNRNPF, TXN2, PKD1, NIPSNAP2, DSTN, NFE2L2, PARK7, GPX2, GPC6, JMJD1C, ACSL3, PTBP2, EPB41L1,
ELF3, PCM1, R3HDM1, EPS8, UBE2K, NCOR2, CP, FOSB, ERBB3, NUP54, PLPP1, BICD1, FAF2, MIPOL1, KIF1B, AP1M2, PM20D1, RAB6A, CNTN1, TPM1, HIBADH, GOLGB1, ZCCHC2, CLIP1, OGA,
CSDE1, NRAS, PDPR, PCDHB16, KDELR1, PDZD8, ALCAM, CD46, RNF217, BLTP3B, ABHD3, LHFPL2, TAOK3, SNRNP70, PDLIM5, USP4, MAP3K14, SLC22A3, RPS17, PTP4A1, BIN3, IGF2R, SYNE2, NINL, RPL15,
AFG3L2, ERRFI1, PLCD3, AKR1C2, GRAMD1A, ANXA4, ITSN2, RNF19A, VPS35L, EZR, CDS2, COL4A4, SURF4, PAPPA, FMNL2, MYO1E, CLU, NFATC3, UBXN4, COL4A5, GNAQ, MAGED1, BRAF, UHRF2, BRWD3,
LRP10, BMPR2, SAP30BP, ATP7A, SRRM2, TGOLN2, DHX57, BMPR1B, SRSF4, ATRN, MKLN1, NDE1, ETNK1, HNRNPUL1, TM4SF4, PKN2, CUEDC1, GAPVD1, AKIRIN1, ITGB1, AGFG1, PPM1G, CCNI, TFG, KDM5B,
PIN4, SLC9A7, TALDO1, TRIO, YWHAZ, WAC, P3H2, DNAAF9, ZNF148, PSME4, MACROD2, TNS3, PALLD, GPRIN3, FIGN, KYNU, DCAF6, PICALM, CLIP2, CACNA1D, CPLANE1, LONP2, PTPRG, SYAP1

Set: A549 REGORAFENIB 1ΜM 24H
